Organism: Homo sapiens
Source: Harmonizome dataset Carcinogenome Chemical Perturbation Carcinogenicity Signatures
Set type: small molecule perturbation
Association: gene-small molecule perturbation associations by differential expression of gene following small molecule perturbation
Measurement: gene expression by L1000 assay

Increased expression (31):
RPL39L, TIAM1, BACE2, MYLK, GPATCH8, ST3GAL5, STK10, ADRB2, LCN2, CYCS, FPGS, MAP7, CHN1, ABHD6, GNAI1, CCNF, RPA3, NDUFB3, RPL27A, MAPKAPK5, ADH5, LOXL1, MAT2B, S100B, RPL7A,
TBP, RPS10, CDKN1C, GRWD1, RNF38, CCNA1

Decreased expression (37):
- IARS2 (isoleucyl-tRNA synthetase 2, mitochondrial)
- NT5DC2 (5'-nucleotidase domain containing 2)
- DHRS7 (dehydrogenase/reductase 7)
- TRIB3 (tribbles pseudokinase 3)
- DNM1L (dynamin 1L)
- ADI1 (acireductone dioxygenase 1)
- PCNA (proliferating cell nuclear antigen)
- ENOPH1 (enolase-phosphatase 1)
- SLC7A5 (solute carrier family 7 member 5)
- TLR4 (toll like receptor 4)
- CCNB2 (cyclin B2)
- VDAC1 (voltage dependent anion channel 1)
- STAMBP (STAM binding protein)
- CCNB1 (cyclin B1)
- HMGCS1 (3-hydroxy-3-methylglutaryl-CoA synthase 1)
- SLC9A2 (solute carrier family 9 member A2)
- HYOU1 (hypoxia up-regulated 1)
- CD22 (CD22 molecule)
- PSMD2 (proteasome 26S subunit ubiquitin receptor, non-ATPase 2)
- FGF3 (fibroblast growth factor 3)
- OPN1MW3 (opsin 1, medium wave sensitive 3)
- INTS13 (integrator complex subunit 13)
- TAOK3 (TAO kinase 3)
- PLA2G15 (phospholipase A2 group XV)
- OPLAH (5-oxoprolinase, ATP-hydrolysing)
- TTYH1 (tweety family member 1)
- SPAG4 (sperm associated antigen 4)
- EMC10 (ER membrane protein complex subunit 10)
- CHD6 (chromodomain helicase DNA binding protein 6)
- DCAF13 (DDB1 and CUL4 associated factor 13)
- IL12RB1 (interleukin 12 receptor subunit beta 1)
- STXBP1 (syntaxin binding protein 1)
- NMUR1 (neuromedin U receptor 1)
- LDOC1 (LDOC1 regulator of NFKB signaling)
- GLOD4 (glyoxalase domain containing 4)
- CGREF1 (cell growth regulator with EF-hand domain 1)
- DDR1 (discoidin domain receptor tyrosine kinase 1)

Gene list: CRCGN009_HEPG2_24H:K19
(2-chloroethyl)trimethylammonium chloride 40.8 um perturbation at 24 h in HEPG2 (Carcinogenome)
